Organism: Homo sapiens
Source: CM4AI KOLF21J CRISPRi Gene Perturbation Atlas, Harmonizome

Up-regulated genes (184):
CFAP119, FBXO47, SLC52A3, LOC128125816, TAS2R1, POLH, MYF5, RFX6, ZBED6, PRR23A, KCNE1, NANOGNB, MYOC, GSTA1, EIF3H, ADCY2, SPINK9, CCDC125, ARL14EPL, SOX2, RHAG, THRSP, SPMIP9, GPR22, CFAP221,
GASK1B, VSIR, ARL13A, C1orf141, PNOC, RAB40AL, H4C15, PADI6, ASB10, PEAR1, MAGEC3, LSM12, ATP1B2, CEP43, VXN, MLC1, CLEC4G, CFAP206, SF3A3, ALPG, CYP4B1, CD6, GRIA2, ANXA13, PRKG2,
SERINC4, NT5DC4, GPR75, GYS2, CLCA4, FBXL6, TAF7, UBA52, ANKRD30A, AQP1, PXT1, TRPM5, CCDC83, TRPV6, SLN, SLC8A2, LGALS2, ICAM2, DENND4B, FXYD5, IGSF8, RNF5, LRRC74B, C22orf31, COX4I2,
POPDC2, LHX2, MMP13, ITGAX, TPPP, MCHR1, CDC25C, SIRPD, LONP2, MSX2, PLPP4, DDN, GUCY2F, KCMF1, MYLK2, MARVELD3, IL5, CCR4, HUS1B, NTRK1, CBFB, ARMCX5-GPRASP2, ERICH4, PDYN, DYTN,
TLDC2, GABRG3, AXDND1, ABCC12, MAP3K13, ERI1, LMX1A, CXCR2, GLOD5, H2BC3, LY6L, MRC1, CCL5, MEIKIN, SLURP2, ZNF705A, CELSR1, FGL2, TINF2, TSC22D3, LAMB3, SPDYE8, NBAS, SCN3A, GREM2,
SPATA31C2, RTP4, OLAH, RNF183, KHDC3L, FREM3, VCX3A, CXCR6, CENPN, CLCF1, KCNJ4, C9orf50, LORICRIN, ERAP2, OR1A1, MYH6, FFAR4, RNF125, TMPRSS11F, MYH13, SLAMF1, SEPTIN7, C9orf57, OR10G4, DIPK1C,
MGST1, ADAD2, CELA1, CFAP107, DDC, ZNF503, PGAP4, ENAM, RD3, CFAP99, CTAG2, BTBD16, PRR18, SLC35G6, RLBP1, HHIPL2, RAB28, TMEM176B, IGLL1, KCNA2, CYP2C9, FBXO40, PIGZ, NOG, XAB2,
TMEM184A, GNAT3, LCN8, NPIPB8, GOLGA8Q, ZNF91, PDPN, ADTRP, CSTA

Silenced gene: PTK7
